Organism: Homo sapiens
Source: Enrichr library L1000 Kinase and GPCR Perturbations
Set type: genes differentially expressed after knockdown, knockout, mutation or overexpression of the named gene
Resource: https://clue.io/

Up-regulated or higher (300):
ACSM1, ACTR3B, ADAMTS5, AEN, AHDC1, AIRIM, AKAP5, ALDH3B2, ANGPT4, ARCN1, ARFGAP2, ARHGAP10, ARPC5L, ARSL, ATAT1, ATIC, ATP2A3, ATP5F1D, AURKAIP1, B4GALT6, BCCIP, BET1L, BICDL1, BRAF, BRF1,
BUD31, C2CD2L, C2CD3, CALR, CATSPERB, CCDC92, CCNF, CD93, CDC25B, CDC37L1, CDC6, CDH4, CDK6, CEP63, CEP68, CHKA, CHM, CHMP2B, CHORDC1, CNOT9, COMP, CORO7, CPLX2, CREB3, CRK,
CSNK1D, CSTF2T, CUBN, CYB5R3, DDR2, DET1, DGCR6L, DHRS3, DLST, DMD, DNAI1, DNAI4, DNAJB14, DNM2, DOCK5, DONSON, DPYSL4, DUSP7, DYRK2, EEF1AKMT3, EHMT1, EIF3E, EIF4A1, EPAS1, ERAP1,
ETNPPL, ETV6, EVC, EXOC7, EXOSC10, FAM107A, FAM86C1P, FBXL2, FDX1, FGD6, FPGS, FRMD4B, FUBP1, G3BP1, GABRA2, GAS1, GGNBP2, GPR85, GRIA1, GRIK1, GRIN2D, GRM3, H1-1, H1-3, H2AC18,
H2BC3, HAL, HCG4, HELLS, HHIPL2, HMHB1, HOXA6, HOXD3, HSF2, HTR7, ICAM3, IDUA, INSIG1, ISYNA1, JAK3, KANK3, KANSL3, KAT6B, KCNAB1, KCNIP1, KCNJ13, KMT2A, LIG3, LINC01963, LOC284244,
LPAR1, LRAT, LSM7, LYZL6, MAGEB1, MAGEB3, MAML3, MAPK8, MARF1, MARK4, MATN1, MBL1P, MCCC1, MCM3AP-AS1, MCM5, MED12, MED18, MRFAP1L1, MRPL22, MSH3, MSI1, MYCNOS, MYLIP, MYO9B, MYRF,
NADK, NAGK, NAT2, NCK2, NDUFV2, NEUROD2, NLE1, NLGN1, NME5, NOS3, NRBF2, NSG2, NTNG1, NUCLEOLIN, NUMA1, OAZ1, OPLAH, OR2S2, OR3A1, OTOF, PATJ, PAXBP1, PCDHA2, PCDHGA10, PCDHGA3,
PDCD6IP, PDGFB, PELO, PER2, PHC3, PHOX2A, PI15, PILRB, PJA1, PLCL1, PLEKHA6, PMS2P5, POLR2D, PPARD, PPARGC1A, PPIA, PPP1R2C, PPP3CB, PQBP1, PRDM13, PRM1, PSCA, PSG7, PTBP1, PTCD3,
PTGDR, PYCR1, RAB11FIP2, RAB26, RAD51, RAE1, RAPGEF3, RASSF8, RERE, RERGL, RIF1, RNPEP, RORB, RPL13A, RPN1, RPS19, RPS6, RYBP, S1PR1, SARDH, SCAMP5, SCN3B, SCN8A, SCRG1, SCUBE2,
SEC24B, SELPLG, SEMA3D, SEMA5A, SETDB1, SH2B2, SHLD2, SLC28A3, SLC43A3, SLITRK3, SMG6, SNAP91, SORBS1, SORBS2, SPAG11A, SPATA31C2, SPATA6, SPG7, SPIN2A, SPOP, SPTAN1, SRM, SRP72, SRPK2, SRRM1,
SRRM2, SSH3, SSTR5, SSX5, ST8SIA4, STAT5A, STEAP1, STEAP4, SUV39H2, SZT2, TAF5L, TCAF1, TCIRG1, TGIF2, TM2D3, TMA16, TMEM35A, TMEM8B, TOX4, TPPP3, TRANK1, TRAPPC2L, TRIM33, TRIM66, TRIP12,
TSPAN4, TTPA, TULP1, UCN, UNC119B, UROS, VARS1, VGLL3, VIPR2, WDR41, XPC, YBX1, YIF1A, YWHAB, ZCCHC4, ZNF136, ZNF268, ZNF276, ZNF277, ZNF280B, ZNF280D, ZNF442, ZNF665, ZNF669, ZP2

Down-regulated or lower (299):
ABCC8, ABCG4, ABO, ACKR3, ADCY1, ADD2, ADM, ADRA1B, AGGF1, AGPAT2, AIPL1, ALG8, ALOXE3, AMIGO2, ANAPC13, ANTXR1, AOC4P, AP1G1, APOL5, ARFRP1, ARHGAP28, ARL5A, ARVCF, ASB6, ASIC1,
ASIC4, AVP, AVPR1A, B3GALT1, BARX2, BMP15, BMP5, BNC2, BTAF1, CACNA1I, CALB1, CALM2, CAMK2A, CAMKV, CAPN2, CBLIF, CCDC28B, CCKAR, CCNB1, CCS, CDK5, CDS2, CELSR1, CEMP1, CHRM2,
CHRNE, CHST11, CHST8, CLUL1, CNR1, CNTRL, COX10, CPA1, CPLANE1, CRABP1, CSRP1, CYP2U1, CYTH3, DCAF17, DCTN2, DDX47, DEPTOR, DIAPH2-AS1, DKFZP434C153, DLGAP5, DNAJC22, DND1, DOHH, DOK2, DOK3,
DRD1, DSC3, DSCAM, DUS1L, DUX1, DZANK1, EDA, EDN2, EDRF1, EFCAB6, ETNK2, FABP2, FAM131B, FBXO28, FCGR1A, FGF23, FOXD1, FOXP3, FOXRED2, FUT5, GABRA1, GABRQ, GCK, GHSR, GJA8,
GNAO1, GOLGA1, GP1BB, GPR135, GPR45, GRPR, HAND2, HCFC1R1, HCN2, HCRT, HCRTR2, HDAC1, HIF1A, HNF1A, HSPB6, HTR2C, ICMT, IDH2, IFNA21, IGHV5-78, IKBKB, IRF1, JOSD1, JPH3, KCNA3,
KCNH4, KCNJ1, KCNMB2, KCNQ1DN, KCNQ4, KCNS1, KIR2DL2, KIR2DS1, KIR2DS2, KIR3DL3, KLHL29, KRT38, KYAT1, LAG3, LDB3, LGALS13, LGR5, LILRB3, LIM2, LINC03124, LMO1, LOC440792, LONRF3, LZTR1, MADCAM1,
MAN1B1, MAP4K2, MAPRE3, MC5R, MCHR1, MIR600HG, MLN, MOCS1, MOS, MOXD1, MS4A1, MTMR10, MTMR8, MXI1, MYO7B, MYOD1, N4BP2L2-IT2, N4BP3, NCLN, NCR3, NECTIN1, NEUROD6, NMBR, NOS1, NPEPL1,
NPPA, NPTX2, NPY5R, NYX, OAS3, OR2J2, P2RX6, PALB2, PAX8, PCDHB1, PCDHB12, PDC, PEX5L, PFN1, PGPEP1, PHF11, PHLDA1, PHLDA3, PIK3R2, PITX1, PKLR, PLAUR, PLCH1, PLEKHA5, PLXNB3,
PML, POFUT1, POU6F1, PPP2R5D, PPY2P, PRDM1, PRKCG, PRORP, PRRG3, PRRG4, PRX, PSMD2, PTPRN, PYY, RAD17, RAD51D, RANBP2, ROBO4, ROS1, RPAIN, RPL18, RPS3, RPS6KA6, RTEL1, RTL8C,
SCAND2P, SEMA4F, SEMA6B, SFRP5, SH3GLB2, SHFL, SIGLEC7, SIRT2, SLC17A4, SLC38A12, SLC66A1, SLC7A6, SMAD1, SNPH, SOX2, SPATA2, SPP1, SPTLC1, SRPX2, ST3GAL1, ST3GAL2, STAP1, TAS2R16, TAS2R4, TBX19,
TBX4, TCF3, TCHH, TCP10L, TFR2, TIMELESS, TIMP3, TMPRSS4, TMPRSS5, TNFRSF21, TNNT2, TNR, TOP3A, TOP3B, TPSD1, TRAPPC13, TRIM15, TRIM23, TRIM52, TRPV5, TSHB, TSR1, TTC13, TTTY15, TWF1,
UBE2M, UBXN1, VDR, VIM, WDR25, WDR55, WNT6, XCR1, YIPF6, YWHAH-AS1, ZBTB22, ZBTB7B, ZDHHC3, ZFHX2, ZFP2, ZFP36L2, ZFP64, ZIM2, ZNF223, ZNF286A, ZNF787, ZNF804A, ZNF821, ZSWIM1

Set: NTSR1 knockdown 96h HCC515
